HOXB9 (DataSet_02_15)
Homo sapiens, KnockTF

Method: differential expression after knockdown or knockout of a transcription factor or cofactor; direction is not given

Most changed genes, in the source's order (500):
CHRFAM7A MMEL1 KCNJ5-AS1 ZNF385D ELAVL3 USHBP1 NRXN3 LAMA2 MAPK10 KCNE4 CGB7 IHO1 DTX1 SMYD1 PSD3 PLPP3 FA2H BTNL2 ITIH3 HUNK UST STAB2 HS3ST5 ZNF114 SDK2
KRTAP10-10 TAFA5 ARHGEF10L VWA3B TMEM132A EPHA2 DUOXA1 MT3 ASPG OR4N3P IZUMO1 TIMP2 PRDM9 SULF2 ADAMTS2 OTOF CTRB2 CLEC5A TLE1 SLC1A3 SIPA1L2 LILRB4 PPP1R1B DMGDH LGI3
A2M SYN3 IL1RN ATP1A4 SLC25A47 PROM2 KCND2 EPHA5 OR5AK2 PNMA8B HEG1 KCNA4 CTNNA2 CTRC TTLL10 CELSR1 HAL KCTD19 CUX2 CLDN16 CTRB1 RARRES1 SLC28A1 NID2 SLC4A9
CACHD1 SELENOV ATCAY ESPNP ERG SACK1E SHROOM3 GSTM5 PADI3 P2RY14 PDE4B CDH18 MDS2 CPLX4 APOA1 NELL1 KRT39 PRSS48 CD96 CHRM1 FOXE1 OR52B2 ACMSD CEACAM3 GPR152
HMOX1 ARSI ADAM28 NAV3 SIDT1 AHR DZIP1L PSG6 ZNF648 LOC100130950 CCL27 KLK9 KRT16P3 FCRL2 CTLA4 KLRG2 EDA2R PGLYRP2 SLC5A9 CACNG4 ACTC1 SGMS2 TSHR DENND2D CNGB1
PROM1 LILRA1 ASB15 CIMIP5 NCF1C TCIM UMODL1 CD163 ARRDC5 VRTN CRYBA4 PPARGC1A GALNT3 FMO6P COL2A1 PTH1R IHH FGF12 HTR3E SPAM1 RDH12 HGF FOXJ1 EDAR MALL
PTPRK PTPRD HDX VXN MSLN C1QTNF1 CLMB CPNE6 KLK14 SLC38A3 PRODH2 ITIH1 SLC12A8 SULF1 CPB1 NLRX1 SHOC1 A2ML1 NIPAL4 GJB5 FLJ45079 SLC26A9 DAO ZIC1 HTR2B
C9orf43 OR1K1 GPR179 SFTPB FCN1 ATRNL1 B4GALT6 TAAR5 LRRC49 AOX1 IZUMO2 TTC16 LOC100288570 DPYD PCDH18 PAX5 OPALIN PCDHA3 AGXT EPHA4 TTC22 SCN7A UGT1A8 PKD2L2 DNAH7
EGFR XIRP1 PRELP DPYSL4 ENPP7 IGFL4 TPD52 XAF1 PEG10 LILRB3 S1PR4 NMUR2 TSPAN12 KIRREL3 COL5A3 ENTREP2 SLC7A10 ABHD12B EPS8 CLIC6 AIRE CAGE1 SLC17A8 F2 TMPRSS2
LOC645434 B3GAT1 COL5A1 CHRNA1 FAM50B PSG9 DGAT2L6 ROR1 FABP6 CDHR2 CRYBB1 ADAM30 FHIP1A LOC340113 CTHRC1 OR5C1 LIAT1 FADS6 DMKN SLC22A14 CMTM2 RHCG GCNT1 SORBS2 COL16A1
RASD2 SLA2 HYAL4 HHLA2 EGR2 RGS13 PAX3 ENPP2 ARHGAP20 MYOCD MED12L MKX XDH CCDC60 OLFML1 KCNJ12 FOXE3 NEURL1B GALNT9 GOLGA6A COL25A1 TRPC4 FAM66B RPL21P28 SLC9A3
PDE10A TSPAN8 CFHR5 DPEP3 RANBP3L FAM167B BTBD6 NLRP9 ZNF682 SAXO5 CALML6 WWC1 CHST8 KLK3 TIMP4 CNTN2 GUCA1A KCNQ2 WNT9B CACNA1E SARDH NLRP12 CGA KLHL31 LOC285740
COL21A1 ZNF835 OR10J3 MPO NTN4 PDGFRB POM121L9P STARD13 NKD1 MS4A2 GRIA1 LRFN2 LMOD3 GUCY1A1 FAT3 MFSD6L LINC03042 HRNR LOC285593 MYL11 DSP CNN3 LAMA1 TAAR8 LHX1
NAV2 NOTCH2 LY6D NPFF EVPL C1QTNF7 AIM2 GJC1 OR2M5 HLF PHF21B TGM5 CPN1 C4BPA RNF112 STOML3 DCST1 TGFBR2 TTC23L PCDHGC5 SLC2A6 MIAT FLVCR2 SLC25A2 DMP1
SLC23A1 DYDC2 ARHGAP40 ALDH1A3 ECEL1P2 RMST C20orf144 NANOS2 GBP3 NELL2 GZMB ARMS2 CFAP299 PHETA2 MMP11 BATF ALDH7A1 KCNQ1 MYO3A AQP9 TECTA CSMD2 MYO5C GFPT2 CSH1
FBN2 CHRNA6 ADAMTS1 CYLC2 XIRP2 ARHGEF37 EMILIN3 CYP4F3 CIMIP2A SHISA6 CHRNG RTL9 RBP3 UPK2 ATP10D PARVG SLC17A9 APOF FMN1 STOX2 CALCR LUZP2 GGTLC2 DCX COL20A1
SPP1 IRF5 SEC14L4 CEACAM22P STRC KRTAP5-4 MYO16 LHX2 SYT6 GASK1A CYP4A22 TUB ARSJ MRGPRX2 LCTL MARCKS ZNF418 FBXO16 SPZ1 TBC1D16 MDGA1 ELF5 POU5F1P3 CPA1 OR7G1
SLC22A11 IFI44L AQP7 GRM7 PCDHA5 XAGE5 FGR NMBR MCTP2 LINC02908 CAV3 SLC36A2 PLEKHN1 LEP HPD ROBO1 TMEM176A AQP8 RASAL3 GLI3 TBC1D26 SERPINE2 TWIST1 DPYSL5 DACT2
VMO1 GATA3 AVPR2 FAS LMO3 RGS1 PTK6 NECTIN1 SERPINC1 AIPL1 SH3BP4 DRC11 NPHP1 TMEM108 SDK1 GUCY1A2 PLOD2 LRGUK SLC24A2 FNDC1 ASB11 WDR72 RBMXL2 VAT1L MS4A10
ADAMTS20 P2RY2 RPL13AP3 GARIN6 SHISA2 CHRM2 PTCHD3 TMEM95 ZBTB7C CYP26C1 TMEM132E-DT LPAR1 ARHGEF35 LTC4S ZNF469 LGALS17A ANXA8 CALR3 XKR5 FIBCD1 PLA2G2F TLX2 NOD2 LILRB5 VPREB1
